Organism: Homo sapiens
Source: Harmonizome dataset LINCS L1000 CMAP Signatures of Differentially Expressed Genes for Small Molecules
Set type: small molecule perturbation
Association: gene-small molecule associations by differential expression of gene following small molecule perturbation
Measurement: gene expression by L1000 assay

Increased expression (66):
- 1060P11.3
- ABLIM1 (actin binding LIM protein 1)
- ADM (adrenomedullin)
- AKR1C3 (aldo-keto reductase family 1 member C3)
- BLNK (B cell linker)
- CA1 (carbonic anhydrase 1)
- CA2 (carbonic anhydrase 2)
- CD14 (CD14 molecule)
- CD44 (CD44 molecule (IN blood group))
- CD52 (CD52 molecule)
- CDKN1A (cyclin dependent kinase inhibitor 1A)
- CFB (complement factor B)
- CHI3L1 (chitinase 3 like 1)
- CHI3L2 (chitinase 3 like 2)
- CHN2 (chimerin 2)
- COL1A2 (collagen type I alpha 2 chain)
- DDIT4 (DNA damage inducible transcript 4)
- DEPP1 (DEPP autophagy regulator 1)
- DEPTOR (DEP domain containing MTOR interacting protein)
- EML3 (EMAP like 3)
- EXT1 (exostosin glycosyltransferase 1)
- FABP4 (fatty acid binding protein 4)
- FAM117A (family with sequence similarity 117 member A)
- FHL1 (four and a half LIM domains 1)
- FTH1 (ferritin heavy chain 1)
- GNG11 (G protein subunit gamma 11)
- H2BC8 (H2B clustered histone 8)
- HBD (hemoglobin subunit delta)
- HLA-DQA1 (major histocompatibility complex, class II, DQ alpha 1)
- HMOX1 (heme oxygenase 1)
- HSD17B6 (hydroxysteroid 17-beta dehydrogenase 6)
- IFI30 (IFI30 lysosomal thiol reductase)
- IGFBP2 (insulin like growth factor binding protein 2)
- ISYNA1 (inositol-3-phosphate synthase 1)
- KLF4 (KLF transcription factor 4)
- LMO2 (LIM domain only 2)
- LTBP2 (latent transforming growth factor beta binding protein 2)
- LTF (lactotransferrin)
- MARCHF8 (membrane associated ring-CH-type finger 8)
- MINDY1 (MINDY lysine 48 deubiquitinase 1)
- MT1M (metallothionein 1M)
- MT1X (metallothionein 1X)
- PCK1 (phosphoenolpyruvate carboxykinase 1)
- PIR (pirin)
- PLXND1 (plexin D1)
- PSAP (prosaposin)
- PTK2 (protein tyrosine kinase 2)
- RGS1 (regulator of G protein signaling 1)
- S100A8 (S100 calcium binding protein A8)
- S100A9 (S100 calcium binding protein A9)
- SELENBP1 (selenium binding protein 1)
- SERPINA1 (serpin family A member 1)
- SERPINA3 (serpin family A member 3)
- SERPINE2 (serpin family E member 2)
- SH3BP4 (SH3 domain binding protein 4)
- SLC25A14 (solute carrier family 25 member 14)
- SOD2 (superoxide dismutase 2)
- SPARC (secreted protein acidic and cysteine rich)
- STAT1 (signal transducer and activator of transcription 1)
- TGFBI (transforming growth factor beta induced)
- TIPARP (TCDD inducible poly(ADP-ribose) polymerase)
- TKT (transketolase)
- TNFAIP3 (TNF alpha induced protein 3)
- TNS1 (tensin 1)
- UCHL1 (ubiquitin C-terminal hydrolase L1)
- VCAM1 (vascular cell adhesion molecule 1)

Decreased expression (31):
AGR2, ALDH1A3, ANXA3, CALB1, CD24, CDC42, CNPY3, CTSG, DPT, DUSP4, EPCAM, FAIM, FOSL1, HLA-DQB1, IER3, LPL, NFIB, PHLDA1, PRNP, PRSS23, RRS1, S100A2, S100P, SNX7, SPINK1,
TACSTD2, TBX2, TENT4A, TIMP3, TUSC3, XBP1

Set: BRD-K18787491_-666_MCF7_6.0_h_10.0_um
